Gene set: LJP005 MDAMB231 24H-NVP-BEZ235-3.33
Species: Homo sapiens
Database: Enrichr library LINCS L1000 Chem Pert
Set type: genes differentially expressed after treatment with a drug or compound
Resource: https://clue.io/

Up-regulated or higher (61):
AMDHD2, ATP9A, BHLHE41, BIK, C5AR1, CD14, CD55, CLEC2B, COL18A1, CTSA, CYBB, DCLK1, DDR1, DEPTOR, DKK3, EPCAM, F11R, F13A1, FTH1, GNPDA1, GPR137B, GPRC5B, GRN, HBP1, HEXB,
HEY1, IFITM1, IGBP1, KLHL24, KRT18, KRT19, LAMP1, LAMP2, LXN, MBNL2, MMP1, MUC16, MYC, NAMPT, NEU1, ORAI3, PBXIP1, PDCD4, PLAAT3, PLIN2, PLPP2, PSAP, RTN2, SLC67A1, SLC7A7,
SNCA, SOD2, SPON1, SPRY1, SQSTM1, STXBP2, TCEAL4, TNNT1, TPP1, TRAPPC6A, VCAN

Down-regulated or lower (38):
BARD1, CCND2, CDC20, CDC45, CDC6, CDC7, CENPU, CTPS1, DHFR, DONSON, DTL, EZH2, FABP1, FABP5, GINS2, HMGB2, JUN, LBR, MCM2, MCM3, MCM5, MCM6, MYBL1, PCLAF, PLOD2,
POLE2, PPP2R1B, RFC2, RFC4, RFC5, RRM1, RRM2, STK39, TIGAR, TMPO, UBE2S, USP1, ZWINT
